Gene set: HEATR3
Species: Homo sapiens
Database: Harmonizome dataset CM4AI KOLF21J CRISPRi Gene Perturbation Atlas
Description: HEAT repeat containing 3.  (NCBI Entrez Gene Database, 55027)
Set type: gene perturbation
Association: gene-gene perturbation associations by differential expression of gene A following perturbation of gene B
Measurement: gene expression by RNA-seq

Increased expression (204):
ADAM18, ARHGAP20, ABCC11, TMEM204, SIX1, RBM24, TMEM184A, AMIGO1, CD8A, NIPSNAP3B, MIA, GZMM, SCN10A, OR11A1, TWIST1, KCNK9, CCDC83, VN1R1, BHLHA15, TTC22, STK31, CXCL16, HES2, MPZL2, PLAAT4,
SQOR, MGAM2, OSGIN1, TMEM100, RSPH6A, IGFL3, BSND, CDKN2B, DDN, KLRK1, PDIA2, PRSS41, ADRB2, SLC39A5, PAX9, DPPA3, PNOC, WNT8B, TREML1, PARD6A, IL2RB, RASSF6, ZNF324B, PTGER2, FETUB,
MYOM3, HCRTR2, TRPC5OS, ARHGEF15, ADGB, CXCL2, ADAMTSL5, HMX3, SCGN, LTF, CCDC42, CSAG3, PRDM7, KHDC1L, WDR64, IFIT1B, MLN, POM121L2, TMOD4, PNMA8B, CALHM5, H2BC3, DNAAF6, THSD8, TEKTL1,
SPMAP1, LGSN, BARX2, CCR7, USP26, RP1L1, SLC6A2, CHADL, RNF17, NTRK1, NRN1, RAET1E, LOC124906892, ACTL8, TUBA3D, CCDC17, OLAH, FCGR2B, NPIPB9, TPTE, EXOC3L1, KRABD1, F2RL2, TEX19, ITGAM,
FIGLA, PRR15L, CARD9, POU3F2, PPEF2, KCNJ15, TMEM86B, TRPM1, CTXN2, ARL13A, HSPB2, APOH, VWA7, ADAMDEC1, ADGRA1, GPR12, EFCAB3, PLET1, GABRB1, TRIM50, ERICH4, PCDHGA3, LMOD3, ACOX2, SERPINA5,
AMN, IP6K3, GRAPL, IRX4, GLIPR1, CTRB2, SERPINB7, RNASEL, LHX1, LAMB4, SMPD3, GAD1, ITGAD, TNFSF4, GSTT2, ACY3, NYX, CYP3A43, CCNO, MSLN, PADI1, PPP1R3C, TMPPE, BCL2L15, HEPACAM,
MMP12, IL17B, C5orf46, TMPRSS12, CBX1, PLXDC1, PGLYRP1, OPCML, SCYL3, ZDHHC11B, ANAPC4, ANGPT2, PTEN, HMOX1, CIP2A, ADAMTS15, LONP2, AOAH, SAPCD1, SH2D4B, UBE2L5, PSPN, C11orf42, DIO1, GDPD4,
C6orf132, NBPF1, ZMAT1, ARHGAP5, USP3, RAB24, SGPP2, EFCC1, UGGT2, DNER, TMPRSS2, RPRML, PRPH2, ZCCHC18, CPSF6, EIF4EBP2, NUP210, PHC3, SLC39A8, LRP8, AFG3L2, SH3GL3, NOP2, ATG5, C1orf56,
ZBTB47, ANKRD30BL, YY1, HDAC9

Decreased expression (118):
- LRRTM2 (leucine rich repeat transmembrane neuronal 2)
- ARSD (arylsulfatase D)
- DNAH10 (dynein axonemal heavy chain 10)
- SPOCD1 (SPOC domain containing 1)
- ECT2L (epithelial cell transforming 2 like)
- RADX (RPA1 related single stranded DNA binding protein, X-linked)
- VENTX (VENT homeobox)
- CCDC175 (coiled-coil domain containing 175)
- SULT1A2 (sulfotransferase family 1A member 2)
- SYCP3 (synaptonemal complex protein 3)
- FCRL5 (Fc receptor like 5)
- ABCG4 (ATP binding cassette subfamily G member 4)
- CACNB1 (calcium voltage-gated channel auxiliary subunit beta 1)
- RAB36 (RAB36, member RAS oncogene family)
- TDRD1 (tudor domain containing 1)
- CRIP1 (cysteine rich protein 1)
- GMNC (geminin coiled-coil domain containing)
- RAMP3 (receptor activity modifying protein 3)
- IRX5 (iroquois homeobox 5)
- SNX10 (sorting nexin 10)
- MPIG6B (megakaryocyte and platelet inhibitory receptor G6b)
- PTAFR (platelet activating factor receptor)
- ADGRE5 (adhesion G protein-coupled receptor E5)
- HJV (hemojuvelin BMP co-receptor)
- EPOP (elongin BC and polycomb repressive complex 2 associated protein)
- TTLL13 (tubulin tyrosine ligase like 13)
- SLC2A7 (solute carrier family 2 member 7)
- APOBEC3F (apolipoprotein B mRNA editing enzyme catalytic subunit 3F)
- IGSF22 (immunoglobulin superfamily member 22)
- NGEF (neuronal guanine nucleotide exchange factor)
- ABCB11 (ATP binding cassette subfamily B member 11)
- GDF6 (growth differentiation factor 6)
- MTMR11 (myotubularin related protein 11)
- TFPI (tissue factor pathway inhibitor)
- TLE6 (TLE family member 6, subcortical maternal complex member)
- PCDHA1 (protocadherin alpha 1)
- INSYN1 (inhibitory synaptic factor 1)
- NDRG1 (N-myc downstream regulated 1)
- KCNK10 (potassium two pore domain channel subfamily K member 10)
- F10 (coagulation factor X)
- DYDC1 (DPY30 domain containing 1)
- EMILIN1 (elastin microfibril interfacer 1)
- TMEM132E (transmembrane protein 132E)
- FOXP2 (forkhead box P2)
- CPZ (carboxypeptidase Z)
- SCNN1D (sodium channel epithelial 1 subunit delta)
- ERVV-2 (endogenous retrovirus group V member 2, envelope)
- KCNA7 (potassium voltage-gated channel subfamily A member 7)
- UPK1B (uroplakin 1B)
- ACAN (aggrecan)
- CEND1 (cell cycle exit and neuronal differentiation 1)
- PLA2G2A (phospholipase A2 group IIA)
- GOLGA6C (golgin A6 family member C)
- BCL2L10 (BCL2 like 10)
- RGL2 (ral guanine nucleotide dissociation stimulator like 2)
- TMEM51 (transmembrane protein 51)
- TMEM154 (transmembrane protein 154)
- MAP1LC3A (microtubule associated protein 1 light chain 3 alpha)
- CCR10 (C-C motif chemokine receptor 10)
- RPL22L1 (ribosomal protein L22 like 1)
- IFI27 (interferon alpha inducible protein 27)
- SPEF2 (sperm flagellar and cilia associated 2)
- SGSH (N-sulfoglucosamine sulfohydrolase)
- ANOS1 (anosmin 1)
- FCSK (fucose kinase)
- ICOSLG (inducible T cell costimulator ligand)
- TUBB2A (tubulin beta 2A class IIa)
- RASGRP4 (RAS guanyl releasing protein 4)
- TADA3 (transcriptional adaptor 3)
- POLE4 (DNA polymerase epsilon 4, accessory subunit)
- TMEM198 (transmembrane protein 198)
- ELMO3 (engulfment and cell motility 3)
- BBS12 (Bardet-Biedl syndrome 12)
- AP5S1 (adaptor related protein complex 5 subunit sigma 1)
- RCN1 (reticulocalbin 1)
- RPL8 (ribosomal protein L8)
- KLK14 (kallikrein related peptidase 14)
- DRD4 (dopamine receptor D4)
- RPS19 (ribosomal protein S19)
- MPZL1 (myelin protein zero like 1)
- EML2 (EMAP like 2)
- HPS6 (HPS6 biogenesis of lysosomal organelles complex 2 subunit 3)
- MID2 (midline 2)
- GMPPA (GDP-mannose pyrophosphorylase A)
- WDFY2 (WD repeat and FYVE domain containing 2)
- SKIC3 (SKI3 subunit of superkiller complex)
- SRSF3 (serine and arginine rich splicing factor 3)
- C16orf46 (chromosome 16 open reading frame 46)
- ASCC3 (activating signal cointegrator 1 complex subunit 3)
- MGARP (mitochondria localized glutamic acid rich protein)
- DCLK2 (doublecortin like kinase 2)
- AGO2 (argonaute RISC catalytic component 2)
- PALD1 (phosphatase domain containing paladin 1)
- VEGFB (vascular endothelial growth factor B)
- TMEM50A (transmembrane protein 50A)
- KIDINS220 (kinase D interacting substrate 220)
- TUBB (tubulin beta class I)
- CAPN12 (calpain 12)
- PMAIP1 (phorbol-12-myristate-13-acetate-induced protein 1)
- VANGL1 (VANGL planar cell polarity protein 1)
- TMEM39B (transmembrane protein 39B)
- RPS27L (ribosomal protein S27 like)
- RPLP2 (ribosomal protein lateral stalk subunit P2)
- ECSIT (ECSIT signaling integrator)
- SS18L2 (SS18 like 2)
- TPST2 (tyrosylprotein sulfotransferase 2)
- CCDC142 (coiled-coil domain containing 142)
- CMIP (c-Maf inducing protein)
- RPAP3 (RNA polymerase II associated protein 3)
- CNKSR3 (CNKSR family member 3)
- DHRS3 (dehydrogenase/reductase 3)
- FBXW4 (F-box and WD repeat domain containing 4)
- HMGCR (3-hydroxy-3-methylglutaryl-CoA reductase)
- TMEM120A (transmembrane protein 120A)
- RAB40B (RAB40B, member RAS oncogene family)
- CDKN1A (cyclin dependent kinase inhibitor 1A)
- MRNIP (MRN complex interacting protein)
- ARL4A (ARF like GTPase 4A)
